CPC006 THP1 6H-pik-90-10.0
Homo sapiens, Enrichr library LINCS L1000 Chem Pert

Set type: genes differentially expressed after treatment with a drug or compound
Resource: https://clue.io/

Up-regulated or higher (64):
PTMA, DUSP11, PLEKHH3, TG, CDC42, RELB, DENR, ALDH4A1, ERG, PRAMEF12, PTPN21, CAPN1, TAX1BP1, LRFN4, CD4, ASB8, TAOK2, HK1, TM4SF1, JAG2, ANK2, CGREF1, PSMA7, MYC, AFF1,
KCNN4, ADSL, NPHS1, ATP6V0C, PRAMEF11, GPER1, APOC1, C1D, KLHL26, TCP10L, B4GALT7, ALDH9A1, TAPBPL, RAD50, HDC, H2BC8, SPICE1, LOX, RPS6KB1, RHAG, COX7A2, MGRN1, RAB11B, SIGLEC8, VAMP2,
PGAM1, ATF2, RNF19A, PROM1, MSX1, ALDOA, ISYNA1, ZNF821, SASH3, EDA, ANK1, CLEC1B, PDE4DIP, ZNF83

Down-regulated or lower (66):
AAGAB, ABHD2, ACSBG1, ADCK2, ADH5, AHCYL2, API5, ARFRP1, ATXN7L1, AZI2, BUB1, C2, CALU, CAMK2A, CCPG1, CD40, CD6, CD86, CEACAM3, CEP135, CEP72, CEP85, COBLL1, COPZ2, COX15,
CROCCP2, CSRNP2, CSRP2, DDT, DKC1, DNPH1, DPP6, DUSP6, EIF2B2, EIF6, EXTL3, FOXO1, FRZB, FUBP3, GABBR1, GNAS, GUCA1A, HCG4, HLA-B, IDH2, IFNA2, IFT81, JPT2, KIF14, KNG1,
LINC00652, LPGAT1, MRPL19, NFIB, NR2E3, NUDT21, PTPRK, RASA1, RXYLT1, SESN1, SH3BP5, TENT4A, TIMM9, TNIP1, ZSCAN12, ZYX
